# CPC009 VCAP 6H-BRD-K17754811-10.0

Organism: Homo sapiens
Source: Enrichr library LINCS L1000 Chem Pert
Set type: genes differentially expressed after treatment with a drug or compound
Resource: https://clue.io/

Up-regulated or higher (20):
- ADGRG1 (adhesion G protein-coupled receptor G1)
- AK2 (adenylate kinase 2)
- ALG8 (ALG8 alpha-1,3-glucosyltransferase)
- AMOT (angiomotin)
- APBB2 (amyloid beta precursor protein binding family B member 2)
- ATP6V0C (ATPase H+ transporting V0 subunit c)
- BRCA1 (BRCA1 DNA repair associated)
- CA12 (carbonic anhydrase 12)
- CXCR4 (C-X-C motif chemokine receptor 4)
- DNAH3 (dynein axonemal heavy chain 3)
- DSG2 (desmoglein 2)
- GABRR2 (gamma-aminobutyric acid type A receptor subunit rho2)
- GGA2 (golgi associated, gamma adaptin ear containing, ARF binding protein 2)
- HNRNPH2 (heterogeneous nuclear ribonucleoprotein H2)
- LEPR (leptin receptor)
- NAXD (NAD(P)HX dehydratase)
- NOTCH1 (notch receptor 1)
- NPBWR2 (neuropeptides B and W receptor 2)
- PPP2R5D (protein phosphatase 2 regulatory subunit B'delta)
- USP6NL (USP6 N-terminal like)

Down-regulated or lower (15):
- SGCB (sarcoglycan beta)
- DUSP7 (dual specificity phosphatase 7)
- CACFD1 (calcium channel flower domain containing 1)
- PDE4DIP (phosphodiesterase 4D interacting protein)
- COL4A3 (collagen type IV alpha 3 chain)
- NOP14-AS1 (NOP14 antisense RNA 1)
- BMAL1 (basic helix-loop-helix ARNT like 1)
- B4GALT7 (beta-1,4-galactosyltransferase 7)
- CD86 (CD86 molecule)
- NFKBIE (NFKB inhibitor epsilon)
- FASN (fatty acid synthase)
- TBC1D1 (TBC1 domain family member 1)
- PAPPA2 (pappalysin 2)
- CEBPE (CCAAT enhancer binding protein epsilon)
- PPP1R15A (protein phosphatase 1 regulatory subunit 15A)
